# NGFR

Organism: Homo sapiens
Source: Harmonizome dataset LINCS L1000 CMAP CRISPR Knockout Consensus Signatures
Set type: gene perturbation
Association: gene-gene associations by differential expression of gene A following perturbation of gene B
Measurement: gene expression by L1000 assay

nerve growth factor receptor. Nerve growth factor receptor contains an extracellular domain containing four 40-amino acid repeats with 6 cysteine residues at conserved positions followed by a serine/threonine-rich region, a single transmembrane domain, and a 155-amino acid cytoplasmic domain. The cysteine-rich region contains the nerve growth factor binding domain. [provided by RefSeq, Jul 2008] (NCBI Entrez Gene Database, 4804)

Increased expression (249):
KRT15, CXCL8, CYP1B1, TUBB2A, CXCL5, OLFM4, CCL20, BMP4, KRT19, MME, MSMB, PRAME, CSTA, ANXA1, ASNS, FIS1, PEG10, ACP3, TXLNA, COCH, KYNU, RARRES1, TACSTD2, DEPP1, OGA,
AREG, ARPP19, FBXO11, LCN2, BCL2A1, CAV2, COG7, MMP12, AKAP12, CD52, TGM2, IGFBP6, BHLHE41, SLC16A4, CXCL2, VNN1, KRT13, F5, SAT1, ZFP36L2, IKBKE, SORBS2, BAMBI, CLDN8, KRT14,
ISG20, JAG1, CXCL13, PHLDA2, DRC9, MAGEA3, TNFAIP3, UCHL1, ATF3, TARBP1, MYO5A, AKT3, CRYBG1, SLC7A11, AKR1B10, ALDH1A1, TRIB2, COG5, OPN3, ARG2, ABCG2, TM4SF1, SULT1C2, AKR1C3, GABRP,
GREB1, CSRP2, PALLD, SCN3A, ZC3H12A, ITGA3, GPM6B, YPEL5, JUNB, AKR1C2, BTF3P11, THBS1, PERP, IL1B, HK1, ALCAM, MAOB, EFEMP1, HERPUD1, TPM2, KLHL24, TRIM29, G6PD, TP63, DNAJC6,
CAMK2N1, PITX3, PHACTR1, PIR, DNAJB9, MDK, KCNJ16, LCK, NFIL3, SERPINB6, LITAF, THSD7A, RGCC, TM4SF4, NIBAN1, SHTN1, MOCOS, PTHLH, RPS6KA2, EIF1AY, RRAS, DDIT3, PDZK1IP1, TM9SF3, FAIM,
DMTF1, LTF, FHL1, MYOF, RPS4Y1, A2M, H2BC12, AP2B1, CIAO3, ITGB4, CSRP3, SPRED2, H2AC6, TSC22D1, BIRC3, NMRK1, CXCL1, WFDC1, NELL1, GOLGB1, ALDH3A1, S100A7, HIRA, KDM5A, CYP27B1,
AKR1C1, TNIK, ARHGEF3, CETN2, ABLIM1, ADAMTS1, FGG, MED22, ABCC3, SCEL, VAMP8, EFNB2, ZNF394, FUCA1, CAST, TFPI2, LXN, PLAUR, ALDOB, RTCA, BACH2, ZNF277, PRKCH, AGO3, CPQ,
ZNHIT1, NEBL, SOSTDC1, IFRD1, PBXIP1, BCR, NAMPT, BPGM, SPRR3, FBN2, H1-2, POU2AF1, USP3, RAI14, CCDC88A, DPYSL4, IRF4, DDR2, ROBO1, ENO2, TENT5C, MAP1LC3B, CA8, STX8, ZNF331,
SEMA3C, PLPP3, ANXA11, PIK3IP1, AKAP9, SLC7A7, TNFSF10, KLK2, NR4A3, TRIOBP, CTSH, BASP1, MICAL1, SERPINA1, PLCB1, SERPINB1, NQO1, MAFF, ADAMDEC1, SLC5A6, NKX3-1, FOSL2, TCN1, LYN, MAOA,
SHB, SLC2A3, TKTL1, TMEM100, KLK11, LPAR6, MAL, ADM, TRIM16, PTPN4, TRIP12, EFHC1, TMEM255A, GSDME, DNAJB2, GALNT7, PRKCA, RAB8B, GOLGA8A, DHTKD1, CITED1, PPP1R15A, FXR1, TAGLN2

Decreased expression (250):
DNAJA3, NFATC3, CXCL14, NUDT9, MAP7, GAS1, LAMP5, CILP, HBB, IFITM1, S100A4, CA2, HS2ST1, LY6E, REEP1, SLC26A2, THY1, CEBPA, QPRT, IMPA2, COMP, ENPP1, PXMP2, MFAP2, ASRGL1,
ASPN, TGFB3, CASP7, COQ8A, PTGER3, PLK1, SLC39A8, BGN, SIRT3, TNFAIP6, CLDN3, NRGN, MSX1, SPARCL1, KCNE4, SCGB2A1, WT1, ELN, IFITM2, MRPS30, TNNT1, EPHB2, CGA, TMT1A, CDCA4,
GLO1, FAM120A, THBS4, SPON1, EXPH5, MFAP4, IFRD2, DAPK1, TMEM70, CRIP2, CPB1, PCSK6, SORL1, GGH, TYMS, GBP1, PLCXD1, COL5A1, TSPAN13, HSPB8, PDLIM3, GNAO1, CXCL9, IFI30, CASP2,
POLE2, LRRC15, SLC20A1, ARID4A, RXYLT1, U2AF1, RAPGEF5, C1QTNF3, SLIT2, CNPY3, FABP1, SELENOP, CDH11, LMNB2, BCHE, ETS2, COL3A1, CYP2B6, COL10A1, UNG, GAS7, MYBL2, RXRA, PGAM1, AGT,
PXDN, NINJ2, PDGFRL, MAEA, PDLIM2, HNRNPD, MGLL, OLFML3, NNMT, SKP2, TXNL4A, SMC4, ITPRID2, HERC5, PTPN3, CEACAM5, CXCL10, LAT2, TMEM126B, ANKS1A, CTSV, TENT5A, RNASE1, LGALS13, NDUFA8,
SCGN, MELK, RSAD2, CALCA, LIMA1, SHMT1, ADGRG2, PA2G4, HOMER3, CCT5, NID1, FRZB, CDS1, LMO2, AGPAT5, KAZN, BMP2, AURKB, HNRNPM, SH3YL1, ALDOA, CCL8, MEIS1, PCDH17, TFDP1,
LDHA, DCPH1, KBTBD11, KLHDC3, ELANE, DTYMK, C2CD5, CACNA2D2, CYP2A6, RNASEH2A, ABHD3, CYP2J2, RIDA, CLEC11A, FGFR1, ESR1, SNRPF, FNBP1, BANP, ESRP2, GAS2, NUP188, OIP5, OASL, SETD3,
CDC7, SIVA1, RBFOX1, C5orf15, PDPK1, HNRNPA3, IGF1, CIT, MNAT1, ICMT, DCK, NSD2, HSDL2, YES1, PPARG, EVA1B, NR2F6, ATP2A3, TCP1, POLD2, SERPINH1, IFITM3, GAMT, FBLN2, EPYC,
MTA1, WDR77, MTHFD1, ARHGAP44, PSMA1, RCOR1, PRIM1, SCUBE2, AGPAT2, MGRN1, PCOLCE, PCBP1, SRM, PUDP, ALDH1B1, UBR7, PSMD10, GRPEL1, SUB1, CDK2AP1, SEPTIN8, PTPN13, CENPB, CD320, ACSL5,
NR0B2, PCGF3, TACC3, ITGB2, ADCY9, DBP, HNRNPA2B1, GCH1, RET, GP1BB, CDKN1C, SDHA, CXCR4, TGFB1, TMEM109, DPYSL3, KANK1, TNNT3, SPIN1, SERPING1, CTSG, DDX46, DYNLL1, CXCL11, ELOC

Link: https://ncbi.nlm.nih.gov/gene/4804
